Organism: Homo sapiens
Source: Enrichr library LINCS L1000 Chem Pert
Set type: genes differentially expressed after treatment with a drug or compound
Resource: https://clue.io/

Up-regulated or higher (84):
- AAK1 (AP2 associated kinase 1)
- AASS (aminoadipate-semialdehyde synthase)
- ACO2 (aconitase 2)
- ADCY2 (adenylate cyclase 2)
- ADH5 (alcohol dehydrogenase 5 (class III), chi polypeptide)
- ANKRA2 (ankyrin repeat family A member 2)
- APOE (apolipoprotein E)
- ARHGAP19 (Rho GTPase activating protein 19)
- ARHGAP22 (Rho GTPase activating protein 22)
- ARHGAP35 (Rho GTPase activating protein 35)
- ARID1A (AT-rich interaction domain 1A)
- ATN1 (atrophin 1)
- ATP11A (ATPase phospholipid transporting 11A)
- ATP6V0A2 (ATPase H+ transporting V0 subunit a2)
- BAP1 (BRCA1 associated deubiquitinase 1)
- C2CD5 (C2 calcium dependent domain containing 5)
- CACNG4 (calcium voltage-gated channel auxiliary subunit gamma 4)
- CACNG5 (calcium voltage-gated channel auxiliary subunit gamma 5)
- CALU (calumenin)
- CCL25 (C-C motif chemokine ligand 25)
- CDC42EP1 (CDC42 effector protein 1)
- CDH3 (cadherin 3)
- CDHR1 (cadherin related family member 1)
- CEP76 (centrosomal protein 76)
- CLEC4A (C-type lectin domain family 4 member A)
- CPD (carboxypeptidase D)
- DICER1 (dicer 1, ribonuclease III)
- DLG5 (discs large MAGUK scaffold protein 5)
- DNAJC4 (DnaJ heat shock protein family (Hsp40) member C4)
- DNTTIP2 (deoxynucleotidyltransferase terminal interacting protein 2)
- DTNB (dystrobrevin beta)
- EI24 (EI24 autophagy associated transmembrane protein)
- EIF1AX (eukaryotic translation initiation factor 1A X-linked)
- EIF4B (eukaryotic translation initiation factor 4B)
- ELAC2 (elaC ribonuclease Z 2)
- EN1 (engrailed homeobox 1)
- EPHA3 (EPH receptor A3)
- EPOR (erythropoietin receptor)
- ERLIN1 (ER lipid raft associated 1)
- ESR1 (estrogen receptor 1)
- FASTKD5 (FASTK mitochondrial RNA regulator 5)
- FBXL12 (F-box and leucine rich repeat protein 12)
- FOXC2 (forkhead box C2)
- FPR1 (formyl peptide receptor 1)
- GAR1 (GAR1 ribonucleoprotein)
- GJB3 (gap junction protein beta 3)
- GNG11 (G protein subunit gamma 11)
- GPC1 (glypican 1)
- GRID2 (glutamate ionotropic receptor delta type subunit 2)
- HHEX (hematopoietically expressed homeobox)
- HOMER2 (homer scaffold protein 2)
- HSD17B11 (hydroxysteroid 17-beta dehydrogenase 11)
- IRS4 (insulin receptor substrate 4)
- ITPR1 (inositol 1,4,5-trisphosphate receptor type 1)
- JPT2 (Jupiter microtubule associated homolog 2)
- LAMA4 (laminin subunit alpha 4)
- LAP3 (leucine aminopeptidase 3)
- LDLRAP1 (low density lipoprotein receptor adaptor protein 1)
- MELK (maternal embryonic leucine zipper kinase)
- MNAT1 (MNAT1 component of CDK activating kinase)
- MOCS2 (molybdenum cofactor synthesis 2)
- MPC2 (mitochondrial pyruvate carrier 2)
- NIPSNAP1 (nipsnap homolog 1)
- NOS3 (nitric oxide synthase 3)
- NR1I2 (nuclear receptor subfamily 1 group I member 2)
- PAX4 (paired box 4)
- PHGDH (phosphoglycerate dehydrogenase)
- PKP3 (plakophilin 3)
- PLCE1 (phospholipase C epsilon 1)
- PSMC6 (proteasome 26S subunit, ATPase 6)
- PTK2B (protein tyrosine kinase 2 beta)
- PUDP (pseudouridine 5'-phosphatase)
- SLC27A3 (solute carrier family 27 member 3)
- SORBS3 (sorbin and SH3 domain containing 3)
- SYNGR3 (synaptogyrin 3)
- TAF4 (TATA-box binding protein associated factor 4)
- TCERG1 (transcription elongation regulator 1)
- TLCD3A (TLC domain containing 3A)
- TRPM3 (transient receptor potential cation channel subfamily M member 3)
- UBQLN2 (ubiquilin 2)
- UTP14A (UTP14A small subunit processome component)
- UTP25 (UTP25 small subunit processome component)
- XPNPEP1 (X-prolyl aminopeptidase 1)
- ZNF862 (zinc finger protein 862)

Down-regulated or lower (60):
- LINC01565 (long independently transcribed non-coding RNA 1565)
- COPZ1 (coat protein complex I subunit zeta 1)
- SERPINB3 (serpin family B member 3)
- ENPP1 (ectonucleotide pyrophosphatase/phosphodiesterase 1)
- FDFT1 (farnesyl-diphosphate farnesyltransferase 1)
- MTCL1 (microtubule crosslinking factor 1)
- STAT3 (signal transducer and activator of transcription 3)
- SLC29A1 (solute carrier family 29 member 1 (Augustine blood group))
- PPP1R15A (protein phosphatase 1 regulatory subunit 15A)
- YRDC (yrdC N6-threonylcarbamoyltransferase domain containing)
- ALDH4A1 (aldehyde dehydrogenase 4 family member A1)
- ARHGAP25 (Rho GTPase activating protein 25)
- CDKL3 (cyclin dependent kinase like 3)
- BZW1 (basic leucine zipper and W2 domains 1)
- BABAM2 (BRISC and BRCA1 A complex member 2)
- SLC38A6 (solute carrier family 38 member 6)
- ALDH9A1 (aldehyde dehydrogenase 9 family member A1)
- BPIFA1 (BPI fold containing family A member 1)
- RPL18 (ribosomal protein L18)
- SRPK3 (SRSF protein kinase 3)
- HTR3A (5-hydroxytryptamine receptor 3A)
- MTERF3 (mitochondrial transcription termination factor 3)
- LDAH (lipid droplet associated hydrolase)
- PLXNA1 (plexin A1)
- SRGN (serglycin)
- SLC22A1 (solute carrier family 22 member 1)
- AIMP2 (aminoacyl tRNA synthetase complex interacting multifunctional protein 2)
- IFNW1 (interferon omega 1)
- SSTR3 (somatostatin receptor 3)
- SESN1 (sestrin 1)
- SRC (SRC proto-oncogene, non-receptor tyrosine kinase)
- HTR5A (5-hydroxytryptamine receptor 5A)
- ST7 (suppression of tumorigenicity 7)
- RFX1 (regulatory factor X1)
- ADGRV1 (adhesion G protein-coupled receptor V1)
- GMNN (geminin DNA replication inhibitor)
- SPINK2 (serine peptidase inhibitor Kazal type 2)
- DTX2 (deltex E3 ubiquitin ligase 2)
- SLC30A10 (solute carrier family 30 member 10)
- CLEC1B (C-type lectin domain family 1 member B)
- ALDOA (aldolase, fructose-bisphosphate A)
- LRCH1 (leucine rich repeats and calponin homology domain containing 1)
- FUT9 (fucosyltransferase 9)
- P2RY14 (purinergic receptor P2Y14)
- BIRC3 (baculoviral IAP repeat containing 3)
- PPP2R5D (protein phosphatase 2 regulatory subunit B'delta)
- RRN3 (RNA polymerase I transcription factor RRN3)
- CDC14B (cell division cycle 14B)
- CBS (cystathionine beta-synthase)
- SIKE1 (suppressor of IKBKE 1)
- NAV2 (neuron navigator 2)
- CD3E (CD3 epsilon subunit of T-cell receptor complex)
- DNASE2 (deoxyribonuclease 2, lysosomal)
- MSH6 (mutS homolog 6)
- GZMK (granzyme K)
- ABCE1 (ATP binding cassette subfamily E member 1)
- ATP6V0A2 (ATPase H+ transporting V0 subunit a2)
- AFF1 (ALF transcription elongation factor 1)
- ACAA1 (acetyl-CoA acyltransferase 1)
- CDKN1A (cyclin dependent kinase inhibitor 1A)

Gene set: CPC006 H1299 6H-curcubitacin i-10.0
